Organism: Rattus norvegicus
Source: Enrichr library TG GATES 2020
Set type: genes differentially expressed in rat or human cells and tissues after a compound
Resource: https://toxico.nibiohn.go.jp/english/

Genes (363):
Mia3, Timm44, Peli2, C5h1orf122, L2hgdh, Gas6, Cptp, Glcci1, Pycr2, Atf6b, LOC102555400, Shank2, Bpnt1, Manf, Tmem184c, Flad1, Mims2, Bud23, Syap1, Ninj2, Mmachc, Irx1, Ssr2, Yipf5, Lyst,
Nap1l1, Hccs, Lrpprc, Ncald, Cav2, Jcad, Pcf11, LOC102547700, Vegfa, Srek1, Id2, Ap1s3, Cbx5, Thnsl1, Nudcd1, Pde4b, Angel2, Tgfa, Son, Pcp4l1, Mturn, Snx10, Rnf139, Maff, Herc6,
Mlxipl, Coa3, Ccnl2, Traf3ip2, Rhob, Slc22a23, S100a6, Krt18, Snrnp48, Pcbd2, Rmdn2, Sec23b, Gna14, Smoc1, Slc39a14, Lonp2, Swsap1, Apol7a, Nek6, Gfra3, Ap3m1, Trabd, Pde6d, Cox5a, Ddx49,
Pnpt1, Cxcl12, Kin, Rab17, Mertk, Glyctk, Pno1, Jak3, Sirpa, Cyp26a1, Fbxo21, Timeless, Rbx1, Tmem38b, Chmp1a, Coq2, NAIP3, Gtf3a, Irgm2, Erp44, Gpkow, Clk1, Mtmr7, Caprin2, Slc30a7,
Xpnpep2, Armcx3, Scpep1, Slc2a5, Nras, Tpm3, Gldc, Psmc6, Fgr, Clock, Ubl4a, Psmg3, Stk25, Ube2g2, Ccdc127, Cnpy3, Gmppb, Tmem50b, Cyp3a9, Mrpl12, Stat3, Slco1a1, Tnfrsf1b, Arl6, Arfgap3,
Cant1, Lyrm2, Zfp692, Pde3b, Plpp2, Acbd6, Dipk2a, Slc35e3, Fbxo33, Slc22a8, Cgn, Recql5, Dhx58, Wsb1, Cyp2a1, Anxa7, Cxcl13, Asph, GM11575, Col4a5, Thrb, Mpv17l2, Cpb1, Cars1, Ppcs,
Tiprl, Msantd2, Acyp2, Rcn2, Zfp62, Timp1, Med29, Selenos, Prpf39, Trim25, Giot1, H6pd, Spryd3, Mpzl2, Per2, Crat, Serpina3n, Lig4, Hars1, Fads2, Plekha3, Clca2, Pet100, Ceacam1, Ammecr1l,
Tpd52, Sec22b, Acadsb, Apol9a, Fbxo46, Nt5dc1, Vmac, Pts, Ppil3, Srsf5, Pacsin2, Cnpl, Znrf1, Slc10a2, Mcts2, Dusp6, Tnfrsf1a, Spg7, Scnm1, Slc39a7, Extl1, Oasl2, Aldh6a1, Rsrp1, Khnyn,
Pspc1, Ogt, Yars2, Yipf3, Tm2d1, Afdn, Eef1b2, Aplp2, Txnrd1, Steap3, Wfs1, Acbd3, Abhd3, Rfng, Fbxo30, Amigo3, Hspb1, Mex3b, Hectd1, SLC39A1-PS, Pak1ip1, Zfp593, Prr5, Trib3, Creb3,
Slc35b1, Hes1, Timm10b, Ate1, Tmcc1, Elk4, Dele1, Gpr107, Ssr3, Oas1b, Ifi44l, L3hypdh, Per3, Fam174c, Oxsm, Atp6v1h, Isg20, Mvp, Selenom, Dhrs13, ZNF25, Zscan26, Nat9, Fbxo4, Pdha1,
Ccnc, Tmbim7, Bbox1, Qpctl, Cops3, Snapc1, Ptprf, Thop1, Ppm1g, Ankrd24, Ttpal, Kctd5, Rpf2, ZNF436, Gpr108, Itga7, Xpo4, Rbm26, Slc31a2, LOC134484068, Taf4b, Spag9, Tcf7, G6pc2, Agl,
Heatr3, Crip2, Aimp2, Ube2h, Bcap29, Uba5, Ginm1, Rnpepl1, Tango2, Phldb2, Hspa13, RYK-PS1, Rcbtb2, Galnt2, Fga, Akr1d1, Slc40a1, Cct8, LOC100912031, RT1-CE5, Usp8, Ube2q2, Mrpl51, Acsl1, Akap8l,
Osgep, Nherf1, Ubxn4, Rnf141, Rrp8, Stx18, Il33, Plaa, Rad17, Cinp, Slc22a5, Prxl2b, LOC100912167, Selenoh, Sgtb, Utp18, PRSS43, Ube2l6, Amn1, Uqcc5, Irak3, Fance, Klhl2, Mal2, Txndc5,
Nufip2, Pex5l, Pbdc1, Ahi1, Dact1, RT1-Ba, Pgam5, Pnn, Psat1, Sdf2l1, Hmox1, Trio, Cth, Dbp, Elapor1, Srxn1, Ndufaf1, Creld2, Pnpo, Elovl2, Lyrm9, Mt2, Trmt61a, Ppp2r5c, Taf10,
Kmt2a, Htatip2, Zfp207, Gadd45g, Podxl2, Irf3, Tmem258, Prmt2ip, Olr59, Abcc8, Pilra, S100a9, Pnisr

Gene set: 9hr buthionine sulfoximine
